Organism: Homo sapiens
Source: Harmonizome dataset Tahoe Therapeutics Tahoe 100M Perturbation Atlas
Set type: drug perturbation
Association: gene-drug perturbation associations by differential expression of gene following drug perturbation
Measurement: gene expression by RNA-seq

Increased expression (100):
- VEGFA (vascular endothelial growth factor A)
- AKAP12 (A-kinase anchoring protein 12)
- CD44 (CD44 molecule (IN blood group))
- NDRG1 (N-myc downstream regulated 1)
- MT2A (metallothionein 2A)
- EEF1A1 (eukaryotic translation elongation factor 1 alpha 1)
- MYH9 (myosin heavy chain 9)
- IGFN1 (immunoglobulin like and fibronectin type III domain containing 1)
- NAMPT (nicotinamide phosphoribosyltransferase)
- BNIP3 (BCL2 interacting protein 3)
- EEF2 (eukaryotic translation elongation factor 2)
- BACE2 (beta-secretase 2)
- COL6A3 (collagen type VI alpha 3 chain)
- SFTPA2 (surfactant protein A2)
- RPS3 (ribosomal protein S3)
- MLPH (melanophilin)
- LRRFIP1 (LRR binding FLII interacting protein 1)
- OPTN (optineurin)
- STC1 (stanniocalcin 1)
- ARRDC3 (arrestin domain containing 3)
- LDHA (lactate dehydrogenase A)
- LOXL2 (lysyl oxidase like 2)
- FTH1 (ferritin heavy chain 1)
- CEP250 (centrosomal protein 250)
- ADM (adrenomedullin)
- PPP1R15A (protein phosphatase 1 regulatory subunit 15A)
- HLA-A (major histocompatibility complex, class I, A)
- SMAD3 (SMAD family member 3)
- ERRFI1 (ERBB receptor feedback inhibitor 1)
- RPS12 (ribosomal protein S12)
- RASA3 (RAS p21 protein activator 3)
- BASP1 (brain abundant membrane attached signal protein 1)
- EZR (ezrin)
- RPS18 (ribosomal protein S18)
- MT1X (metallothionein 1X)
- MATR3 (matrin 3)
- DNTTIP1 (deoxynucleotidyltransferase terminal interacting protein 1)
- HLA-C (major histocompatibility complex, class I, C)
- ZMIZ1 (zinc finger MIZ-type containing 1)
- MSN (moesin)
- HIVEP2 (HIVEP zinc finger 2)
- ZFP36L1 (ZFP36 like 1 zinc finger CCCH-type)
- GBE1 (1,4-alpha-glucan branching enzyme 1)
- JUN (Jun proto-oncogene, AP-1 transcription factor subunit)
- SYNCRIP (synaptotagmin binding cytoplasmic RNA interacting protein)
- ADAMTS14 (ADAM metallopeptidase with thrombospondin type 1 motif 14)
- ITGA3 (integrin subunit alpha 3)
- STC2 (stanniocalcin 2)
- PPARD (peroxisome proliferator activated receptor delta)
- BRD2 (bromodomain containing 2)
- PITPNC1 (phosphatidylinositol transfer protein cytoplasmic 1)
- RUNX1 (RUNX family transcription factor 1)
- SPSB1 (splA/ryanodine receptor domain and SOCS box containing 1)
- DOCK5 (dedicator of cytokinesis 5)
- APP (amyloid beta precursor protein)
- PFKFB3 (6-phosphofructo-2-kinase/fructose-2,6-biphosphatase 3)
- ITGB1 (integrin subunit beta 1)
- ITGA2 (integrin subunit alpha 2)
- FLNB (filamin B)
- HLA-B (major histocompatibility complex, class I, B)
- EIF3A (eukaryotic translation initiation factor 3 subunit A)
- SF3B1 (splicing factor 3b subunit 1)
- PRKRIP1 (PRKR interacting protein 1)
- GFPT2 (glutamine--fructose-6-phosphate transaminase 2)
- HSPA8 (heat shock protein family A (Hsp70) member 8)
- ZNF841 (zinc finger protein 841)
- NT5E (5'-nucleotidase ecto)
- AHNAK2 (AHNAK nucleoprotein 2)
- GPC6 (glypican 6)
- EIF4H (eukaryotic translation initiation factor 4H)
- RACK1 (receptor for activated C kinase 1)
- CRYBG3 (crystallin beta-gamma domain containing 3)
- AMPD3 (adenosine monophosphate deaminase 3)
- PHF3 (PHD finger protein 3)
- SRRM2 (serine/arginine repetitive matrix 2)
- SLK (STE20 like kinase)
- IL1RAP (interleukin 1 receptor accessory protein)
- BNIP3L (BCL2 interacting protein 3 like)
- FOS (Fos proto-oncogene, AP-1 transcription factor subunit)
- SLCO4A1 (solute carrier organic anion transporter family member 4A1)
- TRAM2 (translocation associated membrane protein 2)
- EIF4B (eukaryotic translation initiation factor 4B)
- PRRC2C (proline rich coiled-coil 2C)
- SIPA1L1 (signal induced proliferation associated 1 like 1)
- FAM219A (family with sequence similarity 219 member A)
- ANGPTL4 (angiopoietin like 4)
- DDIT4 (DNA damage inducible transcript 4)
- RND3 (Rho family GTPase 3)
- PHRF1 (PHD and ring finger domains 1)
- CTSB (cathepsin B)
- NFE2L1 (NFE2 like bZIP transcription factor 1)
- CDCP1 (CUB domain containing protein 1)
- PLEKHA4 (pleckstrin homology domain containing A4)
- TMEM14C (transmembrane protein 14C)
- C3 (complement C3)
- HLA-E (major histocompatibility complex, class I, E)
- ANXA1 (annexin A1)
- ZBTB38 (zinc finger and BTB domain containing 38)
- CALB2 (calbindin 2)
- GALNT2 (polypeptide N-acetylgalactosaminyltransferase 2)

Decreased expression (100):
- SOD2 (superoxide dismutase 2)
- VIM (vimentin)
- FRMD4A (FERM domain containing 4A)
- FN1 (fibronectin 1)
- SPARC (secreted protein acidic and cysteine rich)
- CADM1 (cell adhesion molecule 1)
- FNDC3B (fibronectin type III domain containing 3B)
- VCL (vinculin)
- EXT1 (exostosin glycosyltransferase 1)
- ZFAND3 (zinc finger AN1-type containing 3)
- GAPDH (glyceraldehyde-3-phosphate dehydrogenase)
- IER3 (immediate early response 3)
- TMSB10 (thymosin beta 10)
- FTL (ferritin light chain)
- MARCKS (myristoylated alanine rich protein kinase C substrate)
- HSPA5 (heat shock protein family A (Hsp70) member 5)
- RPS24 (ribosomal protein S24)
- PABPC1 (poly(A) binding protein cytoplasmic 1)
- DLG1 (discs large MAGUK scaffold protein 1)
- PTMA (prothymosin alpha)
- DIAPH2 (diaphanous related formin 2)
- RPL35A (ribosomal protein L35a)
- GNAS (GNAS complex locus)
- KYNU (kynureninase)
- SCD (stearoyl-CoA desaturase)
- TRIO (trio Rho guanine nucleotide exchange factor)
- GLIS3 (GLIS family zinc finger 3)
- QKI (QKI, KH domain containing RNA binding)
- AHNAK (AHNAK nucleoprotein)
- IQCJ-SCHIP1 (IQCJ-SCHIP1 readthrough)
- ERBIN (erbb2 interacting protein)
- PGK1 (phosphoglycerate kinase 1)
- UBE2E2 (ubiquitin conjugating enzyme E2 E2)
- WTAP (WT1 associated protein)
- TUBB (tubulin beta class I)
- DST (dystonin)
- SPAG9 (sperm associated antigen 9)
- LAMP2 (lysosome associated membrane protein 2)
- RPS6 (ribosomal protein S6)
- RBM39 (RNA binding motif protein 39)
- IL1RAPL1 (interleukin 1 receptor accessory protein like 1)
- MORF4L2 (mortality factor 4 like 2)
- LPP (LIM domain containing preferred translocation partner in lipoma)
- EDIL3 (EGF like and discoidin domains 3)
- SBF2 (SET binding factor 2)
- HMGA2 (high mobility group AT-hook 2)
- TPM4 (tropomyosin 4)
- CANX (calnexin)
- RAB1A (RAB1A, member RAS oncogene family)
- AKT3 (AKT serine/threonine kinase 3)
- ZSWIM6 (zinc finger SWIM-type containing 6)
- POTEF (POTE ankyrin domain family member F)
- PALLD (palladin, cytoskeletal associated protein)
- TMEM123 (transmembrane protein 123)
- MAML2 (mastermind like transcriptional coactivator 2)
- PTPRK (protein tyrosine phosphatase receptor type K)
- RPS23 (ribosomal protein S23)
- TPM1 (tropomyosin 1)
- TKT (transketolase)
- PARP14 (poly(ADP-ribose) polymerase family member 14)
- CLIC4 (CLIC family member 4)
- WSB1 (WD repeat and SOCS box containing 1)
- SDK1 (sidekick cell adhesion molecule 1)
- TAPBP (TAP binding protein)
- LOC112694756 (uncharaterized LOC112694756)
- MAP4 (microtubule associated protein 4)
- HELZ (helicase with zinc finger)
- LCORL (ligand dependent nuclear receptor corepressor like)
- RAI14 (retinoic acid induced 14)
- GNB1 (G protein subunit beta 1)
- BICC1 (BicC family RNA binding protein 1)
- TSC22D2 (TSC22 domain family member 2)
- TPT1 (tumor protein, translationally-controlled 1)
- TGFBI (transforming growth factor beta induced)
- ANXA2 (annexin A2)
- ACTG1 (actin gamma 1)
- TOP2A (DNA topoisomerase II alpha)
- CTSD (cathepsin D)
- HSP90AB1 (heat shock protein 90 alpha family class B member 1)
- ACSL4 (acyl-CoA synthetase long chain family member 4)
- SLC38A2 (solute carrier family 38 member 2)
- KMT2E (lysine methyltransferase 2E (inactive))
- ARID4B (AT-rich interaction domain 4B)
- FRMPD4 (FERM and PDZ domain containing 4)
- MKLN1 (muskelin 1)
- ZNF207 (zinc finger protein 207)
- UBC (ubiquitin C)
- COL1A1 (collagen type I alpha 1 chain)
- PCBP2 (poly(rC) binding protein 2)
- HSP90B1 (heat shock protein 90 beta family member 1)
- RPL19 (ribosomal protein L19)
- NPEPPS (aminopeptidase puromycin sensitive)
- UGCG (UDP-glucose ceramide glucosyltransferase)
- PNISR (PNN interacting serine and arginine rich protein)
- MYOF (myoferlin)
- PSD3 (pleckstrin and Sec7 domain containing 3)
- ABCA1 (ATP binding cassette subfamily A member 1)
- ZBTB20 (zinc finger and BTB domain containing 20)
- COL1A2 (collagen type I alpha 2 chain)
- COL8A1 (collagen type VIII alpha 1 chain)

Set: Adenosine_SNU-423
Adenosine perturbation in SNU-423 cell line (Tahoe Therapeutics)
